# leflunomide-2539

Organism: Homo sapiens
Source: Harmonizome dataset CMAP Signatures of Differentially Expressed Genes for Small Molecules
Set type: small molecule perturbation
Association: gene-small molecule associations by differential expression of gene following small molecule perturbation
Measurement: gene expression by microarray

Increased expression (98):
AAK1, ACSBG1, AGFG2, AHNAK, B4GALT6, BFSP1, BTG2, C1QTNF1, C1QTNF3, CCNT2, CCR7, CCSER2, CCZ1, CHST7, CMKLR2, COL10A1, CREM, CYP4F11, DCLK2, DMP1, DNAAF1, DNMBP, DPYSL4, DSTYK, DTX2,
DUSP4, EXTL3, EZH1, FGF17, GRK4, H2AC8, H3C3, HNF1B, HTR1B, HTR2A, IDI2-AS1, ING4, JAK3, KANSL3, KAZALD1, KCNMA1, KYNU, L3MBTL1, LRRN2, LYVE1, MAP7, MAPK10, MAPK8IP3, MMP24, MOB3B,
MPPE1, MUC5B, MYO6, NIPAL2, NLRP1, NPFF, NPVF, NR4A2, NT5E, PAWR, PCSK6, PDGFRL, PDK4, PHF20L1, PLEK2, PLXNC1, PPP1R2C, PRM2, PRO2964, PROX1, PRY, RAB11FIP5, RARA, RBFOX1, RHO,
RO60, ROCK2, RPL23AP32, RTEL1, SETBP1, SEZ6L, SIGLEC8, SLC4A4, SLCO2B1, SMTN, SPTAN1, SPTBN5, STOML1, SYNDIG1, TEF, THBS1, TMCC2, TP53I3, TTC28, UGT2B17, ZBTB17, ZNF444, ZXDB

Decreased expression (98):
SLC9A2, ARRB1, EDAR, LZTR1, POM121L2, CLEC2D, NCS1, TTLL1, RAPGEFL1, ATAT1, EFNA3, SPRR2B, KLF1, KCNA6, HYAL4, ME3, GLRA1, ZNF747, IFT140, APOBEC2, ZCWPW1, HEMK2, SGTA, DCAF13, VPS33A,
HPR, SLC27A5, NMB, NXF2, SLC16A4, MYOC, POLM, SHPK, AMDHD2, ARHGEF26, CA5BP1, GPRIN2, THBS3, PIGL, HCG4, INCENP, NEUROD4, EMSY, TBXAS1, NNAT, TET3, TTC4, ACAD10, TAF13, ADAMTS1,
KDM8, EMILIN2, MVD, SLC35F6, CTC1, MTSS2, CPNE7, TEC, ULBP2, LOC257152, ACADS, ASPN, POLR1F, ARG1, CCDC106, KCNA3, SLAMF7, UPB1, MC1R, NFE2L3, IGF2BP2, KCNAB3, CDHR2, VEGFB, GAA,
RNF126P1, XPNPEP3, MMP9, FRMPD1, PRR7, CHMP7, CHML, STEAP4, PLCD1, SPEF1, LSM14B, UNC93B1, FKBP9, ZNF768, USB1, ELP6, ELAC1, HAAO, RPA4, COQ6, CHRNA5, MTA2, DNAJA4
